Organism: Homo sapiens
Source: Harmonizome dataset LINCS L1000 CMAP CRISPR Knockout Consensus Signatures
Set type: gene perturbation
Association: gene-gene associations by differential expression of gene A following perturbation of gene B
Measurement: gene expression by L1000 assay

Increased expression (250):
KRT14 TM4SF1 RAI14 ZNF395 AREG STC2 CA2 COCH FN1 XIC PHLDA2 GPM6B GULP1 ITGA3 GJA1 KRT17 NPIPB3 TUBB2A H2AC6 SFN SERPINB2 NT5E ADIRF H2BC12 SPRR1B
H1-2 PPL HEATR1 INPP4B S100A2 TIMP3 AQP3 IGFBP6 IGLL1 IL7R NEAT1 ARHGAP29 ZNF91 KRT6A SCEL LPAR1 SCGB2A2 MET CAST CHST15 H2BC5 PDGFA GUSBP3 SLC4A4 ALDH1A3
PLK2 PEG10 PPP3CA TFPI2 IGF1R CCN5 MT1E EGFR SSBP2 DCT CBS HOXB2 TRIB2 OGA SCGB1D2 ELOVL5 GPC4 ADAM10 CCNG2 MAF SOX9 PI3 F2RL1 RGS20 KRT13
AKAP12 DSP CASK KRT6B TRIM29 KLK7 FZD7 GPRC5A CRYAB PTHLH KRT15 SUPV3L1 SELENOP MN1 VEGFC COG5 TNC FADS3 ALOX5 IGF2BP2 MARCHF6 GOLGA8A LOXL2 GSPT1 RFNG
EMP1 TCL1A FGFBP1 COL6A1 FAM117A SPRR3 AUTS2 STK26 NOTCH2NLA NSUN5 EEF1A2 COLEC12 CYP1B1 ANPEP DKK3 SEMA6A EZR TRAM1 CXCL8 BASP1 DAXX BICC1 GOLM1 HIC2 RGCC
ANXA11 TBX3 MXI1 DUSP7 CLEC3B SCRG1 GRB7 ANXA1 CCDC86 ARMCX2 AGPS S100A11 IL32 CNTN1 RTN4 ITCH SERPINB5 DRAP1 PGBD5 CFB TYRP1 ABAT SART1 NPY1R MPHOSPH8
CP ZBED2 KLK10 SMURF2 MARCKS TNFRSF21 SLC16A1 ZMAT3 NDE1 ZNF160 E2F2 ANXA3 FTO AHNAK AGT AHNAK2 CAV2 S100A9 ALOX15B MT1X LRIG1 TNIK SERINC1 VEGFA FUCA1
ZNF43 RSL1D1 FGFR3 MSMO1 CRELD2 SLC2A1 DNAJA2 IER5 PDLIM1 CDCP1 LSP1 PON2 RNF125 MAGI2 RALA USP3 SGCE TENT5A NFYA PLP1 KLK8 ZFP36L1 IFITM1 SERPINE1 DHRS7
BACH2 LRRC17 DSC2 SEMA3A ATP6V1C1 ZFP36L2 EIF2S3 APBB2 PPBP CDC20 PFN2 MT1F NSUN5P1 DAAM2 MAP4K4 DMTF1 MITF KRT81 CHMP6 ARPP19 SPRR1A CRABP1 GNL2 DPP4 MME
CNN3 NKX3-1 MRTO4 DDX10 GDF15 MX1 KHDRBS3 UBA1 DOCK9 FEZ1 RRAD FOXD1 CROT PRSS23 TAP1 PICALM BRD4 E2F5 TMSB15A ITGB4 MAGEA3 MAPK1 RBKS POLR1B VPREB1

Decreased expression (250):
RPS4Y1, PWP1, RXYLT1, ERP29, MMP7, TFF3, CAND1, GUCY2C, SUB1, TMT1A, NFATC3, CXCL9, ENPP2, MPHOSPH9, UBE2N, GCH1, HOXC6, MMP12, KRR1, DENR, CLEC2B, TDG, MFAP2, PRKACB, CEBPA,
SERPINF1, WSB2, IMPA2, FBXO21, SLC5A6, CCNF, LGR5, RGS4, ATP8A1, GNPTAB, ALDH2, TRIAP1, ARID4A, ACSL5, ESR1, SLC39A8, WASHC3, MARCHF3, LARP4, AACS, MECOM, LGALS13, TIMELESS, DRAM1, PXMP2,
TCN1, MSX1, GZMA, GZMB, TMPO, COQ8A, UNG, CPVL, RLIG1, COLEC11, GNA14, PIP5K1B, CD200, HOXA5, NEDD9, POP5, ASCL1, ACTR6, KDM5D, TMED2, PPP1R2, GABRP, ELF5, LXN, YEATS4,
CD2, C4BPA, NUP37, MS4A6A, LPAR6, SRSF6, PARM1, ANXA6, NKG7, GAS1, IGF1, IKBKE, ATP11B, CTNNA2, RAB21, CD8B, EMX2, TIA1, PTPN11, RNF43, PPP1R12A, FZD10, SNRPF, GOLGA3, MGP,
SAXO6, CCL8, CD8A, ID1, ATP5MC2, PCSK1, POLR3B, HADHA, ATP2A2, NANS, NINJ2, AKR1A1, TSPAN8, LGALS1, TXNDC9, EIF1AY, CCL19, TMEM176B, HS2ST1, HSDL2, CRY1, SHMT2, SPARCL1, CDCA4, PLEK,
HMGCR, DCTN2, PRDM4, ATP6V0A4, BCL2, SCNN1A, RFC5, PARPBP, LYZ, GNLY, CDK1, CCT2, CCDC59, CD93, APOBEC3B, PRR7, RHOB, FRZB, TMEM14A, ZNF140, IRAG2, COL9A2, MGST3, LIG1, CCR5,
HS3ST1, ABHD4, ISCU, RAB20, CDK17, IDO1, ATP2A3, PTGER3, FAM3C, TXNRD1, LEMD3, MGST2, LZTFL1, MSLN, PPM1D, NUP107, PTCH1, CHFR, LPGAT1, ATOX1, TSFM, CANT1, ATF1, INSR, PBX1,
COPS7A, DDX3Y, AGR2, CILP, EPS15, TLR4, P2RY14, DIABLO, PAH, ADAM23, BIRC2, MAP3K5, PLXNC1, RFK, TMEM106C, COX17, PLEKHA1, AOPEP, SLC25A3, PYCARD, GNE, ITGAE, TMEM176A, PSIP1, CDK4,
UFM1, COX6A1, PLN, MLEC, DEPTOR, SLC61A1, SSH1, SKIC8, ACACB, TNFSF13, MSL1, TM7SF2, TBK1, PRMT1, TESC, RETREG1, LY75, ARL1, GGCT, AHI1, CD1E, PODXL, ID2, ALDH1A1, CRNKL1,
SNX4, CCL14, SIVA1, SPP1, AIF1, LTA4H, XPOT, NUDT4, NFIB, BAX, AKR7A2, HAUS4, IDH2, IER2, SPOCK2, CEP43, MYL6B, SH2B3, PLIN1, ORMDL2, PPP1CC, ANAPC5, CBR3, CLEC11A, EP400

Gene set: ATP5F1B
ATP synthase F1 subunit beta (NCBI Entrez Gene Database, 506)
Link: https://ncbi.nlm.nih.gov/gene/506
